# CPC012 PC3 24H-stock3s-04022-10.0

Organism: Homo sapiens
Source: Enrichr library LINCS L1000 Chem Pert
Set type: genes differentially expressed after treatment with a drug or compound
Resource: https://clue.io/

Up-regulated or higher (137):
HNF4G, MAIP1, DCAF11, ADH5, DPP3, MPIG6B, APEH, CTDP1, FBXO9, CT62, EDEM3, ATP6V0A2, ATP2B1, ALDH3A1, CCDC106, HLF, GRB10, DNAI2, IL4R, CDKN2A, SMC1A, EPN2, CDHR1, CDC25B, POLE2,
CREB1, COL8A2, NEU2, DNMT3L, AGGF1, ACAN, GDI2, DSE, CTBP2, CASP1, GNAS, NR3C1, JPT2, REX1BD, CA5BP1, PRKAG2, CDC14B, EMC7, CPD, PAX4, EI24, CAV2, AKR1C2, YJU2, ACACA,
TMEM230, FBXL6, CCR9, DDX28, CHMP4A, CDKN2D, ABCA5, AKT1, ENPP1, DPM2, RRP8, IL21R, SNCA, BRCA2, CFH, EDA, CRY2, CCL25, UBQLN2, ACAP1, NOSIP, DNAI7, CNTN1, CAPN10, CACNA1I,
ALDH1L1, APOC4, ERLIN1, RBM15B, AHNAK, ASRGL1, GTF2F1, DCAF10, BAP1, ACSF2, HSD17B11, BCR, PHKB, UNC93B1, H4C1, EMX1, AURKB, APOE, IGHM, SDHAF3, VWA7, MELK, NOP14-AS1, CMAS, CROCC,
ASGR2, ARHGEF3, PKLR, TBXA2R, KIF5C, BCL2L14, CORO1A, PLCE1, ADCY2, ETV2, JUN, PTK2B, EPOR, ANP32A, ACTG1, C2CD5, CNKSR1, SLC27A3, CNPY2, GRID2, CDH3, FAAP100, ADAM18, CEP76, CBLL1,
GTSE1, TRAPPC3, SOX11, RAP1GAP, MNAT1, AZGP1P1, RPA2, RASGRF1, RRAGA, PKP3, DLEC1, FOXRED2

Down-regulated or lower (67):
- AAGAB (alpha and gamma adaptin binding protein)
- ABCC5 (ATP binding cassette subfamily C member 5)
- ACTR5 (actin related protein 5)
- ADGRB3 (adhesion G protein-coupled receptor B3)
- AMH (anti-Mullerian hormone)
- ARHGAP33 (Rho GTPase activating protein 33)
- ARHGDIB (Rho GDP dissociation inhibitor beta)
- ARL1 (ARF like GTPase 1)
- ATP5MJ (ATP synthase membrane subunit j)
- ATP6V1D (ATPase H+ transporting V1 subunit D)
- BABAM2 (BRISC and BRCA1 A complex member 2)
- BCAR3 (BCAR3 adaptor protein, NSP family member)
- BTN3A1 (butyrophilin subfamily 3 member A1)
- CASK (calcium/calmodulin dependent serine protein kinase)
- CD47 (CD47 molecule)
- CD84 (CD84 molecule)
- CDC14A (cell division cycle 14A)
- CDC16 (cell division cycle 16)
- CDC42EP3 (CDC42 effector protein 3)
- CENPA (centromere protein A)
- CETP (cholesteryl ester transfer protein)
- CHP2 (calcineurin like EF-hand protein 2)
- CLEC7A (C-type lectin domain containing 7A)
- CNOT4 (CCR4-NOT transcription complex subunit 4)
- COL5A1 (collagen type V alpha 1 chain)
- COMMD8 (COMM domain containing 8)
- COPB2 (coat protein complex I subunit beta 2)
- COX6A1 (cytochrome c oxidase subunit 6A1)
- CRK (CRK proto-oncogene, adaptor protein)
- CRYBB1 (crystallin beta B1)
- CYP1A1 (cytochrome P450 family 1 subfamily A member 1)
- CYP2A7 (cytochrome P450 family 2 subfamily A member 7)
- DAXX (death domain associated protein)
- DBN1 (drebrin 1)
- DDX27 (DEAD-box helicase 27)
- DEGS1 (delta 4-desaturase, sphingolipid 1)
- DNAJC9 (DnaJ heat shock protein family (Hsp40) member C9)
- DTNA (dystrobrevin alpha)
- EIF4G1 (eukaryotic translation initiation factor 4 gamma 1)
- EIF5A (eukaryotic translation initiation factor 5A)
- FOLH1 (folate hydrolase 1)
- FXYD3 (FXYD domain containing ion transport regulator 3)
- GPX7 (glutathione peroxidase 7)
- GTF2A1 (general transcription factor IIA subunit 1)
- GUCY1A2 (guanylate cyclase 1 soluble subunit alpha 2)
- H2AC6 (H2A clustered histone 6)
- HAVCR1 (hepatitis A virus cellular receptor 1)
- HBB (hemoglobin subunit beta)
- HNF4A (hepatocyte nuclear factor 4 alpha)
- IGFBP6 (insulin like growth factor binding protein 6)
- JMJD6 (jumonji domain containing 6, arginine demethylase and lysine hydroxylase)
- KIFBP (kinesin family binding protein)
- LINC01565 (long independently transcribed non-coding RNA 1565)
- LYRM1 (LYR motif containing 1)
- MACF1 (microtubule actin crosslinking factor 1)
- MAPKAPK2 (MAPK activated protein kinase 2)
- NTRK2 (neurotrophic receptor tyrosine kinase 2)
- OXCT1 (3-oxoacid CoA-transferase 1)
- PLPP1 (phospholipid phosphatase 1)
- PTK2 (protein tyrosine kinase 2)
- RPL39L (ribosomal protein L39 like)
- SPAG7 (sperm associated antigen 7)
- STAT5B (signal transducer and activator of transcription 5B)
- STX4 (syntaxin 4)
- TIMM17B (translocase of inner mitochondrial membrane 17B)
- WASF3 (WASP family member 3)
- ZC2HC1C (zinc finger C2HC-type containing 1C)
